Organism: Homo sapiens
Source: Enrichr library Old CMAP
Set type: genes differentially expressed after treatment with a drug or compound
Resource: http://www.broadinstitute.org/cmap/

Up-regulated or higher (100):
- ACOT7 (acyl-CoA thioesterase 7)
- ACOX2 (acyl-CoA oxidase 2)
- ADGRL1 (adhesion G protein-coupled receptor L1)
- AKT2 (AKT serine/threonine kinase 2)
- ALDOB (aldolase, fructose-bisphosphate B)
- AP2A2 (adaptor related protein complex 2 subunit alpha 2)
- APOBEC3C (apolipoprotein B mRNA editing enzyme catalytic subunit 3C)
- ARAP1 (ArfGAP with RhoGAP domain, ankyrin repeat and PH domain 1)
- ARHGEF28 (Rho guanine nucleotide exchange factor 28)
- ATG10 (autophagy related 10)
- ATP1A2 (ATPase Na+/K+ transporting subunit alpha 2)
- ATP2A3 (ATPase sarcoplasmic/endoplasmic reticulum Ca2+ transporting 3)
- BCL6 (BCL6 transcription repressor)
- BTBD8 (BTB domain containing 8)
- CACNB1 (calcium voltage-gated channel auxiliary subunit beta 1)
- CCDC33 (coiled-coil domain containing 33)
- CD22 (CD22 molecule)
- CDC14A (cell division cycle 14A)
- CEND1 (cell cycle exit and neuronal differentiation 1)
- CEP43 (centrosomal protein 43)
- CFAP68 (cilia and flagella associated protein 68)
- CHST3 (carbohydrate sulfotransferase 3)
- CNOT3 (CCR4-NOT transcription complex subunit 3)
- CPEB1 (cytoplasmic polyadenylation element binding protein 1)
- CRY2 (cryptochrome circadian regulator 2)
- CTNNA1 (catenin alpha 1)
- DAPK3 (death associated protein kinase 3)
- DEPDC5 (DEP domain containing 5, GATOR1 subcomplex subunit)
- DMPK (DM1 protein kinase)
- DTX3 (deltex E3 ubiquitin ligase 3)
- DUSP6 (dual specificity phosphatase 6)
- DYNC1LI2 (dynein cytoplasmic 1 light intermediate chain 2)
- EFNB3 (ephrin B3)
- ETAA1 (ETAA1 activator of ATR kinase)
- FBXO40 (F-box protein 40)
- FLJ22184
- FLOT1 (flotillin 1)
- GDPD2 (glycerophosphodiester phosphodiesterase domain containing 2)
- GPR143 (G protein-coupled receptor 143)
- H2AC16 (H2A clustered histone 16)
- HCN2 (hyperpolarization activated cyclic nucleotide gated potassium and sodium channel 2)
- HLA-C (major histocompatibility complex, class I, C)
- HPX (hemopexin)
- HROB (homologous recombination factor with OB-fold)
- HSPG2 (heparan sulfate proteoglycan 2)
- ICOSLG (inducible T cell costimulator ligand)
- IL1RAP (interleukin 1 receptor accessory protein)
- KCNMA1 (potassium calcium-activated channel subfamily M alpha 1)
- KCNN1 (potassium calcium-activated channel subfamily N member 1)
- KEL (Kell metallo-endopeptidase (Kell blood group))
- KLHL25 (kelch like family member 25)
- KMT2A (lysine methyltransferase 2A)
- LIMCH1 (LIM and calponin homology domains 1)
- LINC03124 (long independently transcribed non-coding RNA 3124)
- LOC286434
- LPCAT4 (lysophosphatidylcholine acyltransferase 4)
- MAB21L1 (mab-21 like 1)
- MDM2 (MDM2 proto-oncogene)
- MTMR1 (myotubularin related protein 1)
- NFKBIB (NFKB inhibitor beta)
- NOL6 (nucleolar protein 6)
- NTM (neurotrimin)
- OGFR (opioid growth factor receptor)
- OLFM1 (olfactomedin 1)
- PAOX (polyamine oxidase)
- PARG (poly(ADP-ribose) glycohydrolase)
- PER3 (period circadian regulator 3)
- PEX1 (peroxisomal biogenesis factor 1)
- PLAC4 (placenta associated 4)
- PODNL1 (podocan like 1)
- RAB3A (RAB3A, member RAS oncogene family)
- RAB3IL1 (RAB3A interacting protein like 1)
- RORC (RAR related orphan receptor C)
- RRN3P1 (RRN3 pseudogene 1)
- SAFB2 (scaffold attachment factor B2)
- SAP30L-AS1 (SAP30L and GALNT10 antisense RNA 1)
- SCAND2P (SCAN domain containing 2 pseudogene)
- SFTPB (surfactant protein B)
- SH3BP2 (SH3 domain binding protein 2)
- SHANK2 (SH3 and multiple ankyrin repeat domains 2)
- SLC11A1 (solute carrier family 11 member 1)
- SLC2A8 (solute carrier family 2 member 8)
- SLC45A2 (solute carrier family 45 member 2)
- SLC48A1 (solute carrier family 48 member 1)
- SNHG14 (small nucleolar RNA host gene 14)
- SPOCK2 (SPARC (osteonectin), cwcv and kazal like domains proteoglycan 2)
- SPRY1 (sprouty RTK signaling antagonist 1)
- SSPN (sarcospan)
- TBC1D17 (TBC1 domain family member 17)
- TG (thyroglobulin)
- TNFRSF11A (TNF receptor superfamily member 11a)
- TOP3B (DNA topoisomerase III beta)
- TRIM3 (tripartite motif containing 3)
- TTC39A (tetratricopeptide repeat domain 39A)
- UBOX5 (U-box domain containing 5)
- UBR2 (ubiquitin protein ligase E3 component n-recognin 2)
- WHRN (whirlin)
- ZFP36L2 (ZFP36 like 2 zinc finger CCCH-type)
- ZNF623 (zinc finger protein 623)
- ZNF79 (zinc finger protein 79)

Down-regulated or lower (100):
- MYO15A (myosin XVA)
- FADS2 (fatty acid desaturase 2)
- KLF13 (KLF transcription factor 13)
- VIM (vimentin)
- LOC51152
- MORN1 (MORN repeat containing 1)
- LEFTY1 (left-right determination factor 1)
- SPANXC (SPANX family member C)
- DUSP9 (dual specificity phosphatase 9)
- CYP26A1 (cytochrome P450 family 26 subfamily A member 1)
- SMR3A (submaxillary gland androgen regulated protein 3A)
- GTF2H3 (general transcription factor IIH subunit 3)
- ALOX5AP (arachidonate 5-lipoxygenase activating protein)
- LOC79999
- GAS2 (growth arrest specific 2)
- GABRD (gamma-aminobutyric acid type A receptor subunit delta)
- TCP10L3 (t-complex 10 like 3 (pseudogene))
- HP1BP3 (heterochromatin protein 1 binding protein 3)
- PRR14L (proline rich 14 like)
- CALB2 (calbindin 2)
- ZNF205 (zinc finger protein 205)
- ACTL8 (actin like 8)
- ARSL (arylsulfatase L)
- POM121 (POM121 transmembrane nucleoporin)
- CYP4F11 (cytochrome P450 family 4 subfamily F member 11)
- GTF2A1 (general transcription factor IIA subunit 1)
- LOC390998
- EXOSC1 (exosome component 1)
- ZNF747 (zinc finger protein 747)
- H1-3 (H1.3 linker histone, cluster member)
- CYP2J2 (cytochrome P450 family 2 subfamily J member 2)
- PPARG (peroxisome proliferator activated receptor gamma)
- TUBA3C (tubulin alpha 3c)
- OPRPN (opiorphin prepropeptide)
- B3GNT3 (UDP-GlcNAc:betaGal beta-1,3-N-acetylglucosaminyltransferase 3)
- NPR3 (natriuretic peptide receptor 3)
- NELL2 (neural EGFL like 2)
- ZNF14 (zinc finger protein 14)
- CTRL (chymotrypsin like)
- ABCC2 (ATP binding cassette subfamily C member 2)
- TAS2R10 (taste 2 receptor member 10)
- KCNA6 (potassium voltage-gated channel subfamily A member 6)
- RNF19A (ring finger protein 19A, RBR E3 ubiquitin protein ligase)
- LEFTY2 (left-right determination factor 2)
- DAP (death associated protein)
- DRC3 (dynein regulatory complex subunit 3)
- CD3D (CD3 delta subunit of T-cell receptor complex)
- ZMAT4 (zinc finger matrin-type 4)
- ADAMTS20 (ADAM metallopeptidase with thrombospondin type 1 motif 20)
- ADAMTS13 (ADAM metallopeptidase with thrombospondin type 1 motif 13)
- PACS1 (phosphofurin acidic cluster sorting protein 1)
- TPCN1 (two pore segment channel 1)
- SPRR1B (small proline rich protein 1B)
- DNAI4 (dynein axonemal intermediate chain 4)
- PCDHGB6 (protocadherin gamma subfamily B, 6)
- ZNF654 (zinc finger protein 654)
- KCNJ14 (potassium inwardly rectifying channel subfamily J member 14)
- STRN (striatin)
- IL11RA (interleukin 11 receptor subunit alpha)
- AGBL2 (AGBL carboxypeptidase 2)
- CD82 (CD82 molecule)
- LOC202181
- TAGLN3 (transgelin 3)
- PNPLA3 (patatin like domain 3, 1-acylglycerol-3-phosphate O-acyltransferase)
- IFI6 (interferon alpha inducible protein 6)
- OR12D2 (olfactory receptor family 12 subfamily D member 2)
- CHST1 (carbohydrate sulfotransferase 1)
- PRDM14 (PR/SET domain 14)
- CHST10 (carbohydrate sulfotransferase 10)
- CYP17A1 (cytochrome P450 family 17 subfamily A member 1)
- CEL (carboxyl ester lipase)
- GLB1L (galactosidase beta 1 like)
- RNF122 (ring finger protein 122)
- CCDC170 (coiled-coil domain containing 170)
- NNAT (neuronatin)
- ABI3BP (ABI family member 3 binding protein)
- COX6A2 (cytochrome c oxidase subunit 6A2)
- BRINP2 (BMP/retinoic acid inducible neural specific 2)
- RSRC1 (arginine and serine rich coiled-coil 1)
- BTF3P11 (basic transcription factor 3 pseudogene 11)
- LOC100131510
- CNTNAP1 (contactin associated protein 1)
- NPY4R (neuropeptide Y receptor Y4)
- HS3ST2 (heparan sulfate-glucosamine 3-sulfotransferase 2)
- B3GNT4 (UDP-GlcNAc:betaGal beta-1,3-N-acetylglucosaminyltransferase 4)
- IBSP (integrin binding sialoprotein)
- ZNF197 (zinc finger protein 197)
- IKBKE (inhibitor of nuclear factor kappa B kinase subunit epsilon)
- TEP1 (telomerase associated protein 1)
- HEY2 (hes related family bHLH transcription factor with YRPW motif 2)
- SEMA6D (semaphorin 6D)
- TLN1 (talin 1)
- CCDC186 (coiled-coil domain containing 186)
- ATF3 (activating transcription factor 3)
- GSTT4 (glutathione S-transferase theta 4)
- EPYC (epiphycan)
- ZNF669 (zinc finger protein 669)
- PDK4 (pyruvate dehydrogenase kinase 4)
- GNG5 (G protein subunit gamma 5)
- SLC5A1 (solute carrier family 5 member 1)

Gene set: benzathine benzylpenicillin-4140
